Triamcinolone_NCI-H2122
Homo sapiens, Harmonizome dataset Tahoe Therapeutics Tahoe 100M Perturbation Atlas

Triamcinolone perturbation in NCI-H2122 cell line (Tahoe Therapeutics)

Set type: drug perturbation
Association: gene-drug perturbation associations by differential expression of gene following drug perturbation
Measurement: gene expression by RNA-seq

Increased expression (100):
PDE4D AKAP13 HSP90AA1 ESYT2 EFNA5 HSPH1 TOP1 ERRFI1 IRS2 EZR RNF145 DSPP NCOA3 ELL2 PLEC S100P ATP2C2 HIVEP2 KRT6A HSPA8 TANC2 BACE2 NDRG1 ANXA2 ATP1A4
NIBAN2 MT2A KLF6 PTPRM FGD4 AHNAK AGFG1 PM20D1 VCL FKBP5 SSBP2 BIRC3 ZNF292 EPS8 COL6A1 EGFR SFTPA2 ADAM9 AKAP12 CRIM1 LAMC2 HERC4 GPC6 TXNIP IGF1R
ARID1B DNAJC5 RDX DSCAM HPCAL1 GBE1 CTNNB1 AHNAK2 CHD9 HNRNPH1 TBC1D8 PID1 HSPD1 EIF2AK3 MMAB KRT7 TP53BP2 YAP1 SLC38A2 LIMCH1 WAC USP53 AP3S1 FNDC3A MPRIP
BCAR3 FNIP1 PUM2 JAK1 BCL2L1 SGPP2 IMMP2L RASSF8 PDE3A FN1 ATP2B4 ANGPTL4 SMG7 IER5 PITPNC1 KANSL1 CCNY ITGB1 CTBP2 PTTG1IP PARP4 HNRNPA2B1 PATJ RAD51B HOMER2

Decreased expression (100):
FTL, IFIT2, GAPDH, IFIT3, EXT1, PTMA, ERO1A, SLC38A1, ZC3HAV1, TMSB10, SRPK2, VIM, GOLGA4, RICTOR, FTH1, RPL35A, CYP1B1, RBFOX2, NAMPT, GRB10, KTN1, SPAG9, S100A6, B4GALT5, B2M,
FNDC3B, DICER1, CEACAM5, KMT2C, TAX1BP1, GCC2, ATOSA, NPEPPS, RPS19, CD2AP, MAP4K5, RPL12, NF1, H3-3B, RPL11, NIPBL, PTK2, MAP4K4, IER3, MXD1, CDK6, AFAP1, RNF149, AFF1, ZNF638,
ASAP1, SNX9, RAI14, PICALM, PMAIP1, RPS6, PABPC1, MBD5, SSH2, PGK1, RIGI, IFIH1, CEACAM6, ASPH, DTNA, NPTN, ELF3, YWHAZ, RPS8, F3, LGALS3, TRA2A, MTDH, RPL31, CAPZA1,
AFF4, S100A9, PNN, NEK7, SOD2, SCD, NAP1L1, WSB1, MAP1B, RBM47, JUN, BBX, EIF1, SMCHD1, GCLC, SMURF1, RAB3GAP1, TPT1, NBEAL1, CANX, PJA2, ANKRD12, KPNB1, ARID4B, LSAMP
